# Phentolamine

Organism: Homo sapiens
Source: Enrichr library LINCS L1000 Chem Pert Consensus Sigs
Set type: genes differentially expressed after treatment with a drug or compound
Resource: https://maayanlab.cloud/sigcom-lincs/#/Download

Up-regulated or higher (248):
TPH1, TCL1A, YME1L1, CYP51A1, JCHAIN, TRAPPC3, FLRT3, SLC10A3, TCEAL2, LDOC1, CD79A, CCNB1, FGFBP1, THBS1, GINS1, IL7R, GPRC5C, HAT1, ID1, AKR7A2, TMEM176A, FBLN5, DACH1, LOXL2, NYNRIN,
CSTA, MSMO1, PTGER4, PPP1R1A, IGFBP2, NUAK1, PFKL, AUTS2, FGFR3, LAMC1, CXCL12, JAG1, G6PD, ACAT2, MPZL2, ENPP2, EFNB2, CEBPD, SLC37A4, PON3, GSK3B, PKM, IKZF1, ZFP36L1, GPRC5A,
CSRP2, CAVIN1, EXT1, PCSK1N, MECOM, NFATC4, SCG5, KRT6A, ID4, CYFIP2, GJA1, ALCAM, TIMP4, MN1, FST, HTRA1, RARRES2, NPTX2, TNS3, SHMT1, IPO13, COG7, PLAT, CALML3, MGLL,
CD74, ORC1, SORBS3, S100A2, PCDH9, ADI1, TLE4, SGCE, GGH, SMTN, MEOX2, F3, SORT1, RGS1, ADAT1, AHR, COQ2, QPRT, TIMP3, PPP1R16B, FBXL12, SERPINE2, SCD, IDI1, MYH10,
INAVA, TGFBR2, CD320, CLCA2, FASN, TARP, CD81, LGALS3BP, COL9A3, DIAPH2, BCL7A, SQLE, PSCA, HLA-DPB1, USP36, NSDHL, EMX2, FDPS, PLVAP, CCL21, CXCL14, UPK3B, RNF167, SC5D, HES1,
LSP1, CXCL2, SSBP2, TGFB1, PITPNC1, IGFBP4, RASGRP2, SLIT2, HLA-DPA1, SLC43A3, SCAND1, PLEKHO1, GPX3, SGCB, DLD, BLNK, ITGA8, ALDH3A1, COX7B, NME4, S100P, FXYD1, TRIP6, AKR1C2, EBP,
DHTKD1, GFRA1, SST, UBE2C, SPOCK2, ITGB1BP1, FBN2, KIF14, PDIA3, SNAI2, AOX1, LRRC17, PSMD6, TPM4, MEIS1, HSD17B7, SFN, SPRY2, RFTN1, PHLDA1, COCH, NUP85, ATOX1, GGA3, CFH,
NR2F2, CETN2, CD9, GPER1, PXMP2, SPARC, NR2F1, IFRD2, PPARG, CD40, NID1, CDH19, CENPF, LUZP1, TCF7L1, ZIC1, ARMCX1, GNA15, PDGFD, TCIRG1, FHL1, CHST2, ASL, LYPD1, KRT13,
ADH1B, ZNF512B, C7, BASP1, DHCR7, DSCC1, CXCL9, ANXA3, GALNT14, PRPF4, ZNF185, NELFCD, CHGB, GNAS, MTG1, HLA-DRA, COX17, HLA-DQA1, PEG10, PDGFRA, TNFRSF25, RGS5, SCUBE2, SPRR1B, GRIA2,
ACP5, PCP4, SEMA5A, LSS, WT1, LAMB1, TMEM176B, ADAMTSL3, LEPR, ARNT2, ITGAE, KYNU, MAP7, PAX5, KANK2, NRP1, PHTF2, MREG, EVL, CCND2, JMJD6, FABP1, L1CAM

Down-regulated or lower (245):
ABLIM1, ACSL5, ACTA2, ADCY7, AGPS, AHCYL2, AHNAK, AK1, ALDH1A1, AMACR, ANO1, ANXA4, ANXA5, AP1S2, ARHGAP26, ARL4A, ASRGL1, ASS1, ATP10A, BAD, BAG2, BAZ1A, BIRC2, BPGM, BTBD3,
CALCOCO2, CAMK2N1, CAPN2, CARMIL1, CASP7, CCDC86, CCN2, CD14, CD163, CD55, CD93, CDC20, CDK5RAP3, CHI3L2, CHMP4A, CHN1, CIAO3, CLCN3, CLDN8, CLEC11A, CLEC5A, CLPX, COBL, COL1A2, COL5A2,
COMP, CPA3, CPD, CPOX, CREB3L2, CRYAB, CST6, CX3CL1, CXCL5, CXCL8, DAPK1, DDAH1, DHRS7, DKK1, DNAJC10, DRC9, DST, E2F2, EEF1A2, EFEMP1, EFHD1, EGLN3, EGR1, EIF2S3, EIF5B,
ELF5, ELOVL5, ENDOD1, ENPP1, ETHE1, EZR, F13A1, FAR2, FBXW7, FCER1G, FCGR3B, FGB, FKBP1B, FNDC3B, GABRP, GATA2, GCLM, GDF15, HMGN4, HMOX1, HOXB7, HPGDS, HSPA4L, HSPB8, IGFBP1,
IKBKE, IL17RB, IL1R2, IL32, IMPA2, INPP4A, IPO7, ISG20, ITGA5, KDM7A, KIAA0753, KRT2, KRT23, LAMP3, LAP3, LGALS3, LIF, LIMS1, LMO4, LOX, LY75, MAGEA1, MAGEA12, MAGEA3, MAGEA6,
MAOB, MCC, MED1, MERTK, MEX3D, MFAP3L, MGP, MKNK1, MKRN1, MMP1, MMP11, MMP7, MPP1, MSX1, MTUS1, MXI1, MYBL1, MYLK, MYO6, NCF2, NCK1, NDP, NFATC3, NQO2, NRIP1,
NUDT11, NUPR1, OXA1L, P2RX4, P2RY14, PADI2, PAGE4, PAPSS1, PCLAF, PCSK5, PDHX, PDZK1IP1, PLAAT3, PLAAT4, PLAC8, PLEKHB1, PLPP2, PLS1, POSTN, PROM1, PSAP, PSAT1, PSMC3, PSMD11, PTPRN2,
R3HDM4, RABGGTB, RALBP1, RARRES1, RBKS, RCAN1, RELB, RGCC, RHEB, RHOB, RHOBTB3, RNF128, RTN3, RUFY3, SCGB1D2, SCGB2A1, SCGB2A2, SCN3A, SELL, SERPINA1, SERPINA3, SERPINA5, SERPINB9, SERPINF1, SHANK2,
SHTN1, SIAH2, SLC16A1, SLC2A3, SLC35G2, SMCHD1, SOD2, SOX9, SPOCK1, SPP1, STC2, STMN4, STX3, SYNM, TAOK3, TARBP1, TBL1XR1, TBX3, TCF12, TCN1, TFF3, TMEM123, TMEM135, TMEM45A, TMPRSS2,
TMSB15A, TNFAIP6, TNFSF10, TOX3, TPP1, TPPP3, TPSAB1, TRIM36, TSPAN7, TTC17, TTC39A, TUBB2A, TUT7, TYMS, UBE2H, UNC13B, VAPA, VSIG4, VTCN1, VWA5A
